Organism: Homo sapiens
Source: DSigDB
Evidence: expression signature from Connectivity Map microarrays

Down in HL60 cells (235):
ABCE1, ADGRA2, ADRB2, AGPAT5, AIMP2, AKAP1, ALDH18A1, ALDH5A1, APOL6, BATF3, BCAT1, BCL11A, BCL2, BOP1, BYSL, CA2, CAMKK2, CARD9, CBS, CCDC86, CCL2, CCL3, CCL3L1, CCL3L3, CCL4,
CCNA1, CCND2, CD302, CD69, CDC42EP3, CDK4, CELF2, CHAC1, CHST12, CLEC11A, CMAHP, COA4, CTH, CTPS1, CTSG, CX3CR1, DDX10, DDX21, DEAF1, DKC1, DKK2, DLX2, DNAJA3, DNPH1, DPAGT1,
DPH2, DTNA, EBNA1BP2, EEF1E1, EIF2B3, EIF4EBP1, EIF5A, ELOVL6, EMG1, EMP1, ENPP2, ENTPD1-AS1, ENTR1, EPRS1, ERLIN1, EXOSC2, EXOSC4, EXOSC5, EXOSC7, FAM216A, FAR2, FARSA, FASN, FCER2, FCGR1A,
FCGR1BP, FCGR1CP, FKBP4, FKBP5, FLT3, FUT4, FUT7, FXN, GAR1, GART, GATA2, GNL3, GPD1L, GRB10, GSAP, GTPBP4, HAUS7, HDAC9, HGF, HIP1, HOPX, HSPB1, HYPK, IDH3A, IFRD2,
INHBE, IRF8, ITGAL, KBTBD11, KCNN2, KIF21B, LRP8, LTB, LY75, LY75-CD302, MAK16, MAT2A, MCM3AP-AS1, MDN1, METTL1, MFNG, MIR1292, MIR664B, MLST8, MOCOS, MRPL24, MRPL4, MRTO4, MSTO1, MSTO2P,
MTAP, MYB, MYC, NAT10, NDUFAF3, NDUFAF4, NIP7, NME1, NOC3L, NOLC1, NOP14, NOP16, NOP56, NR2F2, OSBPL1A, PAICS, PALM2AKAP2, PDCD11, PDSS1, PES1, PFAS, PFDN6, PLXNA1, PNO1, POLD2,
POLR1C, POLR3K, PPAT, PRDM13, PRTN3, PSAT1, PSPH, PSTPIP2, PTGER4, PTRH2, PUM3, PUS1, PUS7, PWP2, RASGRP2, RBFA, RET, RIOX2, RPIA, RPP40, RRP12, RRP15, RRP1B, RRS1, RUVBL1,
SCAMP1, SEH1L, SERPINB10, SIGMAR1, SLC16A1, SLC19A1, SLC1A5, SLC29A1, SLC39A14, SLC43A1, SLC7A1, SLC7A6, SNORA56, SNORD110, SNORD19B, SNORD57, SNORD86, SPN, SRM, SRSF7, STC2, STOM, SYNCRIP, SYNGR1, TAF4B,
TBC1D30, TCF7L2, TFB2M, TGIF2, TIMM44, TM6SF1, TMA16, TMEM185B, TNF, TPD52, TRHDE, TRIB3, TRIM14, TSEN2, TSR1, TTC27, TTLL12, TWNK, UBE2J1, UCHL5, UNG, UPB1, URB2, WDR12, WDR3,
WDR43, WDR46, WDR74, WT1, WT1-AS, XAF1, XBP1, YARS1, YRDC, ZNF692

Up in HL60 cells (189):
BEX1, GABARAPL3, IL1R1, ARHGEF40, ACVR1, POR, SLC9A8, SGPL1, CTSB, KCNQ1, SDC2, LAMB3, CCL22, CD86, LOC100996724, TSC22D1, ARL4C, ZDHHC11B, PRL, INHBA, KYNU, ANXA2P2, HOMER1, RFTN1, FOXO1,
FAM13A, ACOT9, SLC31A2, BTG1, SIPA1L1, ENTPD1, LAX1, PACSIN2, LOC100129518, CD38, SH3BP5, BIN1, TIMP1, RASAL1, ATXN1, PSD3, HLA-DRA, LXN, EMD, DSE, FLRT2, MTUS1, ARID5B, FTH1P5, SMPDL3A,
EPB41L3, AXL, FUCA1, HMGB3, PDE4A, SLC26A2, PLGLB1, NQO2, CCNG2, TKTL1, MX2, IL10RA, NT5E, GNLY, DIXDC1, SH3TC1, ADD3, ICAM4, PHLDA1, POLD4, SERPINB1, IL1RN, ADARB1, CTNNA1, SATB1,
MFSD12, FPR1, MYO5C, JOSD1, IQCE, PDE4DIP, PDE4B, NCALD, RAB31, CREM, CHST2, GEM, KCTD7, DNAH17, PDE4D, LOC100506718, DUSP4, PRDM2, PIK3R2, SKIL, SRRT, MAP2K6, FURIN, PLGLA, IL4R,
IL24, TUBB2A, H2BC5, STAT4, BMP6, PILRA, PLGLB2, NR4A2, TRPS1, AREG, BPGM, HPSE, VCAN, SLC16A10, PPP1R16B, GAB2, CBLB, SMOX, PPFIBP1, SAT1, PNOC, IL11, AMY1A, LOC100996761, IFI30,
KIF20A, ASAH1, CTSK, ZDHHC11, ABCA1, ISG20, GABARAPL1, DST, CD58, TNFRSF21, OLR1, SOD2, CYTH1, CFLAR, PLA2G7, SYNGR2, ENOSF1, AMY2A, ACTG1P4, NR4A1, MCTP2, SEL1L3, DOCK4, SGK1, ID3,
PLSCR1, GPR183, AMY1C, ANXA2, GALNT10, IGFLR1, HGSNAT, NR4A3, GNG11, COL4A2, APOLD1, CSGALNACT1, TFPI, AMY1B, FTH1, PTGS1, AKAP13, THBS1, PLCB1, SAMSN1, FOS, CPNE3, AVPI1, SPTAN1, ABHD6,
QDPR, ITGAV, WIPI1, HMG20B, SH2D2A, PRKAG2, SORL1, GRAMD1B, RUBCN, FADS3, CHN2, N4BP2L2, AMY2B, RABGEF1

Compound: Prestwick-983
